Silenced gene: DEAF1
Species: Homo sapiens
Database: CM4AI KOLF21J CRISPRi Gene Perturbation Atlas, Harmonizome

Up-regulated genes (239):
CES1, HSPB9, PLA2G4D, C22orf31, NXPH2, ZAP70, PRRT1B, C5orf15, TOB1, B4GALNT1, VWA5B2, TMEM182, PLCH2, KRT81, SIGLEC9, ROPN1B, ETV7, PDZRN4, SARNP, ATP13A5, EDN3, DDX50, GALP, SPATA31E1, HMX3,
BOLA2, PEAR1, IL32, BNC1, SPMIP1, DNAH8, DHX35, NMUR1, OSR1, GRXCR2, DCST2, KIF24, MEIOSIN, H2BC3, SMC4, ACO1, DEFA5, BOD1L2, SPC24, ARHGAP15, AOC1, PRSS57, PFN4, GOLGA6D, SNAI2,
SERINC2, EXTL2, AGT, DISP3, DOK2, ESPL1, ACKR2, OR9A4, LHX5, CRIP1, GSK3B, PCDHGA9, PARP3, RP1, SLPI, LRTM2, PCDHB8, MUC15, NPL, RSRP1, PROX2, CWH43, SPMAP1, RNF167, WDR89,
EWSR1, OR52D1, FAM180A, HSD3B7, AKR1C3, ERVW-1, NUTM2A, SOST, SPATA46, OLIG3, PRR35, TAS2R42, SOX4, LPIN2, HLA-DQA2, DMRTC2, TMPO, KCNN4, HTD2, ACAD10, RNF149, PAFAH1B2, GNB3, LTB4R2, CDK20,
TERF2, P2RX6, SFTPB, CACNB4, GCGR, EVPLL, CCNA1, HCRT, ZNF17, ZNF224, CYP3A4, SLC6A2, OR6B1, TKTL1, METTL21C, S100G, ZNF680, PXYLP1, CMTR2, DHRS2, CSRNP3, SEPTIN12, UPF3B, SPDYE4, GBA3,
C10orf53, XKR3, LCA5, SLC45A2, PRDM7, C8orf89, ST18, RTN4RL1, LOC124901449, GPAT2, SPINT4, HPS3, ASGR2, CSF2RA, CELF6, SRD5A2, H1-8, MC4R, CELA3B, NXPE3, IL17B, PRSS8, MYRFL, AANAT, LIMS3,
NDST4, RUFY4, LYST, GATA4, GSPT1, RGS8, UBE2U, SPINK1, HES7, TMIGD2, MLC1, GREM2, CABCOCO1, ERICH6, TDRD6, ACKR1, PEAK3, EIPR1, PSG3, DEFB109B, CIMAP1C, LOXL4, ASB9, KCNJ15, MACC1,
FGF10, FMOD, FOXS1, AARSD1, RAB6C, OIT3, SMIM22, PCDHA7, CATIP, FOXN4, ACTL10, MYBPHL, LY6H, AMN, ISL1, ADAMTSL5, UMOD, CLCA1, SLC6A7, COL20A1, UBE3C, MB, MOS, FGD4, TWIST1,
CFAP144, STEAP4, FNDC8, DDC, PXT1, MYOC, RWDD3, DNASE2B, OR9A2, CDHR4, NSUN7, SPRR2G, FAM90A1, IRAG2, AWAT1, ZMYND15, LTB, NR1D1, ELAVL4, LYZ, TSHB, GSC2, KIAA1755, ST6GALNAC1, DCBLD2,
ACCS, ABO, ABCG2, SLC34A2, BCO1, HES2, LRRC7, TAS2R3, GRIA3, RBM33, SLC6A12, ERICH3, TYR, GAGE10
